# MED9

Organism: Homo sapiens
Source: CM4AI KOLF21J CRISPRi Gene Perturbation Atlas, Harmonizome

Up-regulated genes (321):
ABCC3, ACBD4, ACOX3, ADAM12, ADAMTSL4, ADGRG1, ADGRL4, AFAP1L1, AFDN, AGO3, ALX1, ANKRD24, ANKRD44, ANKRD55, AQP5, ARF4, ARHGAP40, ART3, ARVCF, ATG9A, ATIC, ATP10A, B3GALT4, BCL6, BTC,
C12orf60, C5orf47, CALCA, CALHM6, CAPG, CAPS, CASP10, CATIP, CCDC126, CCDC192, CCDC7, CCDC71, CCDC74A, CD247, CD8A, CDK3, CEACAM19, CEP126, CFAP58, CFAP91, CHD1L, CHD3, CHMP4C, CHMP5, CHRM5,
CNTNAP1, COL28A1, COL6A6, COLEC11, COQ7, CRTAC1, CSNK1D, CTDSP1, CTHRC1, CXCL5, CXorf65, CYP2J2, CYS1, DBR1, DCAF12L2, DCHS1, DDC, DDIT3, DDX19A, DDX31, DGKG, DIP2B, DKKL1, DLL1, DNAI3,
DNAJB14, DNAJB9, DNMT3L, EBF1, EFHB, EFNA1, EIF3C, EML6, ENPP2, EPOR, EVA1B, FAM181B, FAM89B, FBXO10, FBXO43, FGF16, FGF20, FGF21, FGF23, FGFR2, FNDC5, FRS2, FUZ, GABRB1, GABRE,
GABRP, GDF15, GLYAT, GNPTG, GOLPH3L, GORAB, GPR153, GPR157, GPR160, GPR82, GPR83, GRIP2, GSAP, GUCY1A2, H2AC11, H2BC10, H2BC15, H4C16, H4C4, HEMK1, HEY1, HIP1R, HPX, HUNK, ICAM5,
IFI16, IFI6, INSYN2A, IRAG1, IRAG2, ITPRID2, KANK3, KBTBD4, KCNH1, KCNH5, KCNJ2, KIAA0513, KIF24, KMO, LAG3, LENG9, LIMS2, LMF2, LMTK3, LOC114841035, LOXL4, LPIN2, LY6G6D, LYPD3, LYPD5,
MAGIX, MCAT, MCM3AP, MDH1B, MGAT5B, MMP17, MON1A, MPZL1, MRPL53, MTHFSD, MYL10, MYO15A, NALCN, NCCRP1, NDFIP2, NECAP1, NEFH, NEK7, NF1, NFKBIA, NFKBIE, NFKBIL1, NOTCH2NLA, NPAS2, NPDC1,
NPIPA9, NPR1, NR6A1, NSD3, NTM, ODAD4, OLFML2B, OTOG, OTX1, PADI2, PARVG, PCDHGA1, PCDHGA10, PDE12, PHYHIP, PI15, PI4KB, PIK3C3, PIK3IP1, PITPNM3, PLA2G10, PLA2G2A, PLA2G4B, PLXNB1, PMCH,
PNMA3, PNPLA7, POGLUT2, PPARA, PPM1N, PPP1R12C, PRH1-TAS2R14, PRRG3, PSMA8, PTCHD4, PTPRD, PWWP2B, RAB20, RAB32, RAB3B, RAD51AP2, RASD2, RASL11A, RBBP9, RCN3, REPS2, RGL4, RGPD8, RGS11, RNF115,
RNF150, RNF19A, RNF222, RPS27L, RTP1, SCRN2, SCYL2, SELENBP1, SERP2, SERPINA10, SETMAR, SFTPD, SGSM2, SH2D3C, SH3D19, SLC10A3, SLC15A3, SLC16A6, SLC25A19, SLC26A4, SLC35A2, SLCO2A1, SLFN5, SMCO2, SMIM17,
SMIM38, SNAI2, SOWAHC, SOX7, SPAG6, SPDYE12, SPDYE16, SPDYE18, STAG3, STARD5, STAT6, STK40, STYK1, SUSD4, SYNPO2L, TAC4, TAS2R20, TBC1D10C, TBX6, TCEANC, TEX264, THRSP, TM4SF18, TMBIM1, TMEM179,
TMEM184A, TMEM45B, TMEM59, TMEM61, TMEM62, TMPRSS5, TMTC1, TNFAIP6, TPRKB, TRIM8, TRMT61A, TRPV1, TSBP1, TSPEAR, TTC29, UBE2QL1, UBR7, UNC5A, USHBP1, VCX3B, VEGFD, VMAC, VWA3A, WASHC2A, XIRP2,
YIPF1, ZBTB7C, ZDHHC1, ZDHHC6, ZFAT, ZFTRAF1, ZHX1, ZNF175, ZNF26, ZNF420, ZNF442, ZNF502, ZNF513, ZNF557, ZNF563, ZNF653, ZNF687, ZNF711, ZNF783, ZNF799, ZPBP
